PIGR
Homo sapiens, Enrichr library LINCS L1000 CRISPR KO Consensus Sigs

Set type: genes differentially expressed after knockdown, knockout, mutation or overexpression of the named gene
Resource: https://maayanlab.cloud/sigcom-lincs/#/Download

Up-regulated or higher (242):
ABCC4, ADAMTS1, ADAMTS5, ADI1, AFP, AHCY, AKAP12, AMDHD2, AMIGO2, ANXA6, AOPEP, AP2S1, APOBEC3G, AQP3, ARHGAP6, ARMCX6, ASS1, ATOX1, ATP2B4, ATP5MC2, ATXN1, BAD, BAMBI, BASP1, BCHE,
BIN1, BNIP3, CACNA2D3, CALML5, CAMK2N1, CAPN3, CARHSP1, CCNB1IP1, CD200, CD69, CH25H, CHP1, CKB, CLEC11A, CLGN, CLTB, COCH, COL4A5, COL7A1, COPE, CTSH, CUEDC2, CYBRD1, DDT, DEGS1,
DES, DIPK1A, DKK1, DLK1, DMAC2L, DNM3, ECI2, ECM1, EDF1, EEF1D, EIF3G, ELP5, EMX2, ETFB, EVC, F2R, FAM162A, FBN2, FGF13, FLNC, FLRT3, FOLR1, FST, GATA2, GJA1,
GNAS, GOLGA8A, GOLGA8H, GPM6A, GPX1, GSTA4, GSTM3, GULP1, GYPC, HERC5, HERC6, HLA-B, HOPX, HOXB2, HOXB6, HOXB7, HPGD, HSDL2, ID3, IER3, IFI27, IFI35, IFI44, IFI6, IFIT1,
IFITM3, IGFBP2, IL13RA2, ISG15, JAM3, JUNB, KLK5, KRT10, KRT2, KRT7, LAGE3, LAMC1, LAMP5, LAPTM4B, LGALS1, LONP2, LPAR1, LY6E, MAF, MAGEA1, MAGEA12, MAGEA3, MAGEA6, MAGEB2, MARCKSL1,
MATN2, MDK, MEF2C, MEIS1, MGMT, MGST2, MICA, MIF, MLF1, MMP11, MOXD1, MSLN, MSRB2, MUC16, MX1, MXRA7, MYL6B, NDN, NDUFB11, NDUFB7, NID1, NPIPB3, NPY, NR0B1, NSG1,
NUPR1, NUSAP1, NVL, OAS1, ODC1, OGDHL, OGN, OSR2, OTULINL, P2RY14, PACSIN3, PCP4, PCSK1N, PDCD6, PDGFRA, PEG3, PENK, PFDN5, PIN1, PKIG, PLLP, PLP1, POPDC3, PPP1R14B, PRAME,
PRKACB, PRKCQ, PRKD1, PRPF4, PRSS21, PRUNE2, PSMB8, PSMB9, PUF60, QPCT, QPRT, RAMP1, RBP1, RCAN2, REEP1, RFXANK, RHOC, RNF167, RPL10, RPP40, RPS5, RPS9, S100P, SCAND1, SCG2,
SCG5, SCGB2A1, SCML1, SCNN1A, SEMA3B, SERPINB6, SERPINE2, SH3BGR, SLC1A1, SLC25A6, SLC39A4, SLC3A1, SLC47A1, SNAP23, SNCA, SORD, SPINK5, SPOCK1, SPRY4, SRPX, SSR4, TAC1, TGFBR3, TIMM22, TMOD1,
TMSB15A, TNIK, TSEN2, TSNAX, TSPAN8, TYRP1, UBE2L6, UBE2S, UCHL1, UROS, USP18, VPREB1, WASHC3, WNT5A, WT1, ZFPM2, ZNF266

Down-regulated or lower (245):
PEX1, SRC, TACC1, ZBTB35, BCAM, INSIG1, GLUL, ITGA6, NTRK2, KRT23, POU2AF1, POSTN, DUOX2, PID1, MMP12, SPRR3, G0S2, MYB, VWF, CD163, CFHR2, CPD, NUCLEOLIN, PCNA, CEBPA,
EMP1, GLS, STEAP3, SLC30A1, ARID1A, CPE, SLC7A7, LGALS4, DCPH1, TMOD3, JCHAIN, SUN1, MYO1B, IFNGR1, SIRPA, DEPP1, S100A9, CPB1, SRSF1, AREG, CYBB, CFB, FGFR2, PAPSS1, HNRNPA2B1,
PCDH17, ZMIZ1, FBP1, CDV3, KCTD12, INSR, EXOC5, HLA-DQA1, SCD, TPD52, ATAD2, CARMIL1, CAB39, CHIT1, DUSP5, SAA4, HK2, SPR, ZNF395, MYBL1, PLIN1, FGD6, SLC19A2, GNA13, ETS1,
BEX1, UGP2, SEC14L1, GRK5, MDFIC, NFE2L2, ARL4A, MMP9, CASP10, NFE2L3, IKZF1, ITGBL1, LMAN1, KDM3B, PPP1R13L, PELI1, EML4, TCF7L1, MYO1D, CHD1, PLPBP, SLC39A6, PBK, CDK5R1, OLFM1,
ZNF281, RAB11FIP1, S100A12, NOTCH3, ANO1, TBL1XR1, CES1, SQLE, AQP1, FABP4, MSH2, USP47, ACSL1, TMEM176B, HK3, ARHGDIB, YWHAZ, SLC25A13, AVL9, SCARB2, ACKR3, FYB1, YWHAB, CTSZ, RBP4,
FPR3, EIF3A, MNAT1, GABRP, NCOA3, PLXNB2, RRBP1, DHCR24, RAB2A, CTSS, SPTBN1, PFKFB3, ARMCX2, NFKBIE, VTCN1, SLAMF7, COL3A1, NHERF1, ELN, CTIF, TAGLN, RCBTB2, ADAM10, SIRT3, SLCO4A1,
SEC62, CFD, EFHD1, ENAH, CD38, PIGR, SERTAD2, FMO3, MICAL2, RB1, HPX, SOX9, EDEM3, CYP27B1, EIF4G1, TLR4, EZR, ACTR2, RTN4, ELL2, STX3, ADH1A, CHD7, DDX21, HBB,
TBC1D9, CDK5RAP3, CYP2E1, NCF2, CCT6A, AQP9, SUSD4, PPFIA1, BTBD3, ANXA3, SDC2, GNE, IL1RN, EREG, SLC29A1, RASA4, KCNJ2, BUB1, HSD17B6, ATP6V1C1, USP10, DOCK9, CHD4, YES1, ZBTB18,
CD36, GC, SMAD7, MCOLN1, HACD3, KIF14, ALB, ADGRL2, LEPR, ANP32A, P2RX5, AUTS2, MARCKS, CYP1B1, RARRES2, PPP2CB, ELOVL2, MS4A1, C4BPA, RHOBTB1, STAT6, ADAM9, PRR7, AZGP1, MTUS1,
CD40, ADH1B, S100A8, THBD, HMGB1, LYZ, CHI3L1, EIF1AY, PHLPP1, NOTCH2, CANX, MET, MGLL, NBPF10, ACP5, ATP6V1B2, HMGCS2, BHLHE41, ADIPOQ, LY96
